Gene list: MGS1058 Murine C2C12 myotube 48h diff v 24h diff GSE16992
Species: Mus musculus
Database: Enrichr library SysMyo Muscle Gene Sets
Study: GSE16992
Set type: genes differentially expressed in disease samples or models against controls
Resource: http://sys-myo.rhcloud.com/

Down-regulated or lower (153):
Kmt2a, Psme1, Atoh8, Zfhx4, Col6a1, Tshz3, Cst3, Me3, Ndrg3, Vcam1, Ramp2, Kbtbd11, Ermp1, Igf2bp2, Dap, Snai2, Kiz, Dab2, Plpp3, Irs1, Igsf3, Kazald1, Six4, Lama2, Ccl11,
Sipa1, Maf1, Cpa1, Cebpa, Ephx1, Zfas1, Letmd1, Pik3ip1, Gsta4, Zcchc24, Sgce, Atp6v1a, Klhl22, Lamp2, Adcy9, Gaa, Sirt2, Itm2c, Nfkbia, Gatd3a, Mt2, Afap1l2, Selenon, Ptov1, Ptn,
Epdr1, Olfml2a, Gpx2, Casp12, Cxcr4, Kat2a, Snn, Thbd, Ifitm1, Cpm, Cdca7l, Celf2, Rgs2, Ctsb, Clip3, Fndc1, Ctsf, Gxylt2, Sash1, Slc1a3, Ghr, Maf, Rnf167, Ugdh, Aldh2,
Cited2, Arid2, Arhgdib, Id3, Nrp2, Glul, Bmp4, Gpx3, Gypc, Klhl42, Spon2, Eid1, Mmp2, Fmo1, Nucb1, Uqcc5, Ivd, Hcfc1r1, Itm2b, Naga, Lrch1, Sema3e, Psmb10, Sulf2, Fcgrt,
Plcd3, Adgrl2, Mest, Ddx39b, Akap11, Gstm1, Ikbke, Zfp346, Sema3a, Deptor, G3bp1, Cyp1b1, Hacd4, Gabarap, Calcoco1, Purb, Aga, Pax7, Adamts5, Zrsr2-ps1, Igfbp5, Igfbp4, Ubl7, Selenow, Tanc2,
Gas1, Cp, Mxra8, Peli2, Tctn1, Epb41l2, Fam234a, Man2a2, Tcp11l2, Ebf3, Emilin2, Prickle1, Tmem86a, Selenop, Zfta, Fgfr4, Pkd2, BC023829, Ccl7, Prkar2b, Scara5, Ppp3ca, AW549877, Dtx4, Atrnl1,
Bicc1, Rnf213, Podxl2
